Compound: lobeline
Species: Homo sapiens
Database: DSigDB
Evidence: expression signature from Connectivity Map microarrays

Down in HL60 cells (1510):
GLUL, KDELR2, CENPS-CORT, MEA1, GART, NPIPB11, RNF114, BUB1, GAPVD1, BECN1, SKIL, ELP4, PCBP2, SRI, SNRK, GLT8D1, OSBPL8, RNF4, PSMB4, NBPF7P, CDK19, GATC, ATP6V0E1, KLHL20, PIGF,
CAND1, BNIP3L, CHD9, TNFAIP3, RAB9A, SRSF7, ATG7, ACAT1, VAPA, ATG3, CUX1, SYNJ1, MIR1236, DNAJC9, DROSHA, SPG21, PPP1R12A, HIP1, MAP3K4, CANX, RBL2, NAMPT, RPN2, UTP18, ITGA4,
ATP6V1G1, UBE2W, AHCYL1, SH3YL1, DPY19L4, CDK13, ELK3, DLGAP5, SYK, UBXN7, ANGEL2, AMMECR1, JAK1, NPIPB4, RAB5IF, MFNG, POLR3C, SLX1B-SULT1A4, FCGR1BP, MAD2L1BP, TWF1, TBC1D15, CCNT2, CHFR, DCUN1D4,
DCP1A, RCOR1, ATF1, RLIG1, STK38L, SEC24B, PDK1, DKFZP586I1420, RGS16, NOMO2, TGFBR2, SERINC3, RAB5B, ARF4, TPRKB, BTK, PCGF1, COPS6, PARP8, COX11, UMPS, SNX2, MED21, HSPE1-MOB4, PTEN,
CTPS1, DCK, SUMO1, HNMT, ARL5A, C1D, RRAGD, TMCO1, RAB31, ORC3, ABCE1, PNO1, RSRC2, CALM3, NKTR, SNORA18, UQCRQ, LGALS8, CEP57, PRDX2, CUL4A, THOC7, TKT, BCL2, EIF4E2,
NUP37, MIR636, TRAM1, UTP25, NFIL3, COX5B, SUCLA2, PSTPIP2, SMAD7, HLA-G, RNASEH1, EXO1, SON, RGS13, TCERG1, NUP85, PRPF3, TGOLN2, WIPI2, CDC42SE1, NOC3L, CRLF3, RBM8A, CDKN3, HSPH1,
LOC101060521, TIMCC, MAPRE2, OXR1, NBPF12, DR1, TLK1, ADM, ITGB3BP, ALG8, LSM4, PTPN12, GDE1, ZKSCAN1, TTC3P1, BCL6, ZZZ3, PURA, EIF4E, SCRIB, PPP4C, SMYD2, SPRY2, DHRS7, PRMT1,
ATP2B1, OGA, TNFAIP8, UPF3B, MRE11, RANBP2, CD47, AP3S1, TAX1BP3, DUSP5, DHFR, GLYR1, HSPA13, PRTN3, NDUFA6, FOXN3, SUCLG2, PREP, USP4, CYC1, MED6, UFL1, LAMTOR5, COPA, MARS1,
G3BP2, FBXO28, PRDM10, PTBP1, HLTF, TPD52, CAMK1, ABHD17A, STOML2, NDUFA13, OAT, TMEM41B, SCD, LSM3, GALNT3, HNRNPA0, ALG6, CYCS, NUDT4B, FOXO3, MTREX, SLC35A1, ATRX, GABARAPL1, ASPM,
LYST, FXR1, CAT, ESPL1, TBL2, EIF2S3, WWP1, PCNP, MTIF2, ARFGEF2, EIF2AK3, TMX1, CSNK1D, TRGC2, MARCHF6, SOX4, RNASE6, ATAD2, CD14, HDDC2, API5, THOC1, AIDA, LRPPRC, AKAP11,
OXCT1, ASAH1, KDM5B, CLCN3, TCP1, GPHRB, NPIPB3, UCHL5, EIF1AX, AGL, CSTF1, LSM7, NUP50, TMX2, UBE2Q1, SNRPE, TOR1A, RBM39, DPP3, H2BC5, SNORA32, DUSP7, ZNF274, PTER, SPTAN1,
ZNF573, MCUR1, UBXN4, CEP76, PPP1CB, KDM3A, TOB1, EIF5, CNPY2, DLD, CTBS, GLG1, REEP5, TRIM24, MRPL34, NFYB, ECHDC1, TUBGCP3, CRYZ, ZBTB35, SLC25A36, SLC39A14, ZCCHC8, CYP51A1, SERTAD2,
KRIT1, ZMYM2, TRIM44, SLC2A14, GTPBP2, CDR2, IGFBP7, MAPRE1, TRIM27, DPYD, NAA35, MRM2, ZC3H11A, GLRX3, DDX46, IFNGR1, PSMD2, FAM3C, VDAC1, NUTF2, TPP1, ARGLU1, PDGFC, DPY30, DMXL1,
FN1, DIAPH2, AKAP9, UCKL1, CD164, GIT2, SEC23B, DYNLT1, ACTMAP, MAP7D1, VBP1, ING2, STK24, CDC16, TSPYL1, ENOSF1, KIF11, NDC80, VRK1, RNF6, DPP8, MTO1, PIK3CB, NFE2L2, CTSB,
SUZ12P1, NXF3, ITPRID2, H2AC6, KIF2C, HELLS, MKI67, RIT1, MAP4K4, TSC22D1, WIPF1, WASHC2C, CD86, EIF5A, ADAM17, WASHC4, ZNF395, DDX17, EAF2, RBM5, MTRR, SMURF2, TM9SF3, GABARAP, PSMC2,
ARF1, NXT2, SDHB, S100A6, SETX, SKAP2, PPP2CA, PAK2, TGFB1, NIPSNAP2, ZNF280D, SEC61G, UTP14C, RSRC1, FCGR1A, CCDC90B, SNORA8, IGF2R, MTPAP, MTHFD1, PRP4K, GNL3L, CLINT1, ATG12, ZNF148,
IFRD1, PIK3R4, LIPT1, CREBL2, VRK2, ASF1A, RSL1D1, DONSON, CD55, GCOM1, GGPS1, AP5M1, ANAPC5, VLDLR, GALNT1, GPBP1L1, SNRPN, MALT1, DYNLRB1, RAD23B, H2AZ2, RAB6A, TMEM230, GMFB, ANXA1,
PTCH1, SMAD4, RBM15, RGS10, TMEM35B, SNX10, RPL37A, UQCRC1, HMGN3, PLXNB2, ATP6AP2, CENPN, HAUS4, WAC, PDCL3P4, PPIF, CORO1C, ARL6IP5, LSM14A, DMTF1, GCSH, UBE2B, C6orf120, FAR2, PEDS1,
ITGAV, PAXBP1, UBR5, SOS2, GABARAPL3, ZNF410, ACTR6, LOC101060373, MPV17, VPS51, ZNF267, TNS3, BAG1, TOR1AIP1, DDOST, GLUD2, BPTF, ZNF518A, ALCAM, GRPEL1, NUP153, BUB3, MAP3K7, COMT, LANCL1,
RCOR3, BTF3, SNAP23, RECK, FIS1, TTC13, ING3, RAB14, DESI2, CPD, RAB8A, KDM4B, PEX3, NNT, PALB2, XPNPEP1, SNORD58C, NASP, PDXK, KLF7, CEP170, SLC26A2, ME2, LUC7L3, ACTN1,
EOLA1, SPDL1, TOPBP1, VOPP1, PPIG, SERINC1, UBAC1, MFF, CEP55, PMAIP1, SAP30, FBXO9, RBBP4, C8orf33, POLR2M, SH3GLB1, TMEM168, PPP1CC, QKI, SF3B1, NONO, COIL, SP140L, ARHGEF18, RRP1B,
PDHX, MEMO1, UAP1, PRDX4, PPM1B, ANKHD1-EIF4EBP3, RAB21, SULT1A3, VPS45, VAPB, NEMP1, YWHAQ, KLHL7, MOAP1, LMBRD1, DNAJC16, N4BP2L2, ZNF195, RBMS1, PRPS2, IKBKB, ATP1A1, RNMT, HMMR, LEPROTL1,
TRIM38, TMX4, TVP23B, LPL, H3-3A, SNORA29, GORASP2, SNORA1, IPO5, PAPOLA, FANCL, GMCL1, CD58, GTF3C3, POLR2B, PPP3CA, DENND10, MED13, CUTC, ANKRD10, HS2ST1, UNC50, PGRMC1, YTHDF1, IPO7,
PWP1, PARL, FMC1-LUC7L2, GLOD4, CPOX, LOC613037, METTL5, VEZF1, FBXL5, METTL3, TUT7, TRRAP, CEP68, TECR, RSRP1, DHX15, MARCHF7, SEC63, FECH, INTS6, TJAP1, ZNF281, CCDC28A, CASP8AP2, SORD,
UBE2G1, USP14, MAP1LC3B, ITSN2, NBPF11, MRPL23, CBFB, IGF2BP3, NUP155, RETREG1, PIAS1, USP1, PPARD, MPO, TPST2, UBE2E3, ELANE, FANCI, OIP5, TAF4, SRSF10, ZMIZ1, NEIL3, FTH1, BCLAF1,
ANXA7, SAXO6, BICD2, ZWILCH, ADSL, SSR1, TAF7, TTK, SKP1, ZMYM6, GJA9-MYCBP, SATB2, MIR3656, SRSF1, RPA1, ITFG1, ME1, STOM, SRSF9, KDM3B, NT5DC2, MIOS, BRD2, OARD1, POLR3E,
HMG20B, NBPF9, MOB4, CD44, CENPS, PPP2R5C, COMMD3-BMI1, CDK8, DDX18, MAP2K2, PPP2CB, DFFA, SRSF5, DARS1, PEDS1-UBE2V1, CDC20, GNPAT, DLEU2, INSIG1, MIR4691, RASSF2, PTBP3, SPRED2, PTPRO, RBPJ,
LPAR6, MAP2K1, RAP1A, MIR1304, GMPR2, CLK1, COPS8, MIR1257, TMEM97, KLHDC2, VPS41, TMEM165, VAMP7, NOMO3, ARHGAP15, OPA1, RABGAP1, HEXB, RAB2A, CYP1B1, NMT1, RPAP3, GPHRA, CLK4, NBR1,
PSMD11, CDV3, AMD1, GNS, RNASEH2A, MYCBP2, EFHC1, TAOK3, RPL31, SAE1, TTC27, TBP, RMND5A, PRKCD, ZC3HAV1, PAPSS1, PAQR3, SPEN, PRRC2C, TRMT61B, HPRT1, SCP2, MIR3652, SSRP1, RIOK2,
ARPC4, MEIS2, MIR4745, CEP350, SELENOT, TBCE, MOB1A, CDK1, CSE1L, RTN4, CNOT2, CRYBG1, ORC4, UTP3, MCFD2, CDK5RAP3, MCM5, WSB1, PUDP, ZNF24, UBE2V1, HSPA14, STAU1, PSMD12, TGIF2-RAB5IF,
ANKHD1, MRPS31, E2F3, NAB1, NFATC1, COPS3, ACSL1, BABAM1, PDS5B, CTNNAL1, PSME1, ILF3, COMMD8, FAM20B, RAB28, WAPL, LOC81691, POLR2J, DLAT, CCL2, CHP1, STK3, SERPINB1, GFPT1, RFC3,
USP9X, SEC24A, RNF41, ANKMY2, SNAPC5, TRMT112, ZNF207, MSRB1, LARP1, ERGIC2, SLC25A6, APH1A, SRSF6, R3HDM1, SERP1, CAPZB, RAB27A, NCAPG, PFN1, PSMB8, ST3GAL6, ALOX5, TAF5, RCHY1, FBXW2,
GTF2H5, NUP205, TOX4, ABI1, YWHAZ, RNF34, AP3M2, BLVRA, ATXN1, ARIH1, PPA2, EZR, ZDHHC4, MTF2, SRSF2, PTPRC, EFCAB14, FAM216A, STAM2, TSC22D2, HERC2, PPP6C, NBN, CENPU, LOC100506639,
PDIA6, PIGC, CCNE2, BLM, WNK1, EIF5B, ARHGAP19, ECPAS, TMEM135, PTENP1, HIBCH, NDUFS1, BTN2A1, KMT2A, ATP8B4, SPTSSA, MCM4, GET1, MLH1, CALM1, PSMC6, ANXA2, CLDND1, LRRD1, HMGCR,
CETN3, ERBIN, NOL11, GPR18, ZBED5, ELP1, PPP2R5A, AFF1, DHX9, TCFL5, WDR11, RMDN1, DNAJC7, CAB39, PIKFYVE, APMAP, SLC16A3, GNAI3, WDR83OS, NCOA3, DNPEP, ADNP2, WTAP, COG2, FMR1,
FNTA, CRYZL1, LIMS1, SPG11, GINS1, CTBP2, PCM1, LAMTOR3, SNORD58A, SLC39A8, SERBP1, INTS13, PABPC4, PI4KA, TMF1, TUBG1, CEP63, LYRM2, WASHC3, LRRC47, MGAT2, USP7, SCAF11, KLF10, UBE2S,
PTGER4, MBNL1, RAP1B, ERCC3, MRPS18A, SEC22B, NAA15, POLR2H, LOC100505991, SLC25A32, SLX1A-SULT1A3, TGIF1, CYTIP, YTHDF2, SNORD5, FH, RNF111, INPP5D, CITED2, TMEM45A, LCMT1, RAPGEF2, PLEKHB2, USP34, DYNLT3,
STK38, HSD17B4, IMPA2, TUBB4B, SNORD58B, SNURF, GJA9, RPP30, MTDH, RAB4A, NAV3, CCDC47, CD300A, SMS, WARS1, AKR7A2, USP25, COPB2, TRIT1, SYNCRIP, VAMP3, DPH3P1, MAN1A1, CD33, SULT1A4,
SEC31A, PWARSN, BMI1, NPTN, RRP7A, EIF3J, BAZ1A, SKP2, CENPQ, WDR26, DUSP10, CERS2, SEL1L, RLF, NCOR1, TTC19, GARS1, NKAPD1, PPP2R5E, RAN, MRPL13, MXI1, DPYSL2, RANBP6, SAMSN1,
PSPC1, PDCD6, STIP1, ZNF91, ANKRA2, MYCBP, MAD1L1, GALC, CDC6, MTMR2, GOLPH3, M6PR, RO60, BIRC5, TBC1D8, MRPS30, NR2C1, OSBPL9, G3BP1, PSMC4, PHKB, PFAS, SRP54, AZU1, REV3L,
SLC1A4, TMEM158, PUM1, CLCC1, IRAK3, SFPQ, ACTR1A, ZNHIT3, PRKCI, RALBP1, LAMTOR2, CALM2, HNRNPM, PTP4A2, DUSP11, CCNB1, TFB2M, MRPL24, AGPAT5, NBPF15, KPNB1, U2SURP, CCL20, HERC1, DHX40,
BET1, CALR, GPATCH8, FRYL, LOC441155, CHMP2B, AKAP17A, SF1, ZNHIT6, HTRA2, TPGS2, ATM, S100PBP, MACROH2A1, ELAVL1, FAT1, MLEC, KRAS, SUZ12, PLPBP, NPC1, NBPF10, TOR3A, KRR1, XRCC5,
NDUFV2, GLS, ENOPH1, CHD1, ENSA, ADD3, DIMT1, EMP3, CLIC4, EIF2AK1, GALNT7, LCP2, VMP1, FIG4, RIOK3, RRM1, TSG101, LSG1, PPP2R3C, MSH2, EPB41L3, BLTP3B, RYK, SLC25A46, CCNB2,
UBAP2, NPIPB5, CDK4, UBE2J1, PUS7, PRKCB, ATP5F1C, IKZF1, RCN2, MRPL35, TM9SF2, COPS4, ETNK1, ACADM, GTF2H1, RESF1, NARS2, ELF4, SNRPA, RYBP, POLR2K, TTC3, PPP1R2, TIA1, FBXO11,
RANBP9, EMC3, MEF2A, PPM1A, MRPS2, FAM13B, PDCL3, SLC2A3, SEPTIN6, UBE3A, HACD2, LUC7L2, IQGAP1, TTF1, ATG5, DNAJA1, POLR2E, RAD23A, NUP107, RPL17, CAPN2, NCOA2, ZBTB18, MBD2, RREB1,
AMZ2, VDAC3, CEPT1, NVL, MSH6, KIF14, INSR, DHCR7, MICU2, SPAG5, SH3BGRL, PSIP1, LRRC40, MARK3, YY1, RABGEF1, CAD, TMOD1, DCTD, ITPR1, HSP90B1, NELFE, STX12, IL10RA, MIEF1,
PYCARD, PUM2, RTCA, CFAP20, GNL2, TMEM50A, MRPS10, SDR39U1, SNX4, BTAF1, SLC39A6, TAPBP, TOP2A, ALG13, EIF4G3, PPIE, USP8, SMCHD1, TFAM, CDT1, RTCB, THAP9-AS1, SNRPD1, NUDT4, NDUFS8,
DCPH1, VTI1B, PTGS1, MACF1, HPS5, CDK2, TALDO1, NMI, DPF2, DCP2, LTA4H, QRSL1, PICALM, NUP93, HADH, MRPL16, JUNB, ARL1, LST1, NCF4, NRBF2, CCNG2, CPSF6, BAG5, NIBAN1,
MBD4, FLI1, LYRM4, MIR3620, KPNA3, ZMYND8, NBPF8, POT1, ZNF22, PRKDC, VGLL4, SLC19A2, RPL17-C18orf32, MIR21, NGRN, DENND4A, SLIRP, MRPS12, CTR9, ZFAND1, COX7C, LMAN1, FEN1, BTG3, MXRA7,
COQ2, IDH2, YTHDF3, ANKRD12, MYOF, EVI2A, BSG, AZIN1, TAF1D, PEX2, EEF1E1, PFDN5, SNX27, ACLY, SLC7A1, CKS1B, SRPK1, SF3B3, BCL2A1, APEH, EZH2, NFU1, RNF13, AFG2B, DPM3,
RBM3, RACGAP1, GSAP, SF3A1, ACSL3, CHMP5, GRB2, COPS2, METAP1, SMARCA2, PEX11B, ZNF430, RPL38, USP33, TNPO3, MRPL17, RGCC, UBE2L3, BOLA2, MIR4707, BST2, MAD2L1, SMAD2, FOXO3B, PARP2,
AGA, MAPK1, OGT, CEBPG, MAPK9, RHOT1, NAXD, SUPT7L, LSM2, UBR7, PHACTR2, SCFD1, CDC42EP3, MTR, URI1, TRAPPC4, P2RX5-TAX1BP3, DLEU2L, NOMO1, COQ10B, CHMP4A, FUBP3, PSMA5, ROCK2, TM2D1,
UBE2D3, RASA1, SYPL1, CEP192, UBE2D2, SLC20A1, INTS7, AP1S2, NFATC3, GMNN, MRPS22, TMT1A, HARS2, DUSP6, RPRD1A, ST13, CAPN7, DENND10P1, ZFP36L2, SRP72, METAP2, FCGR1CP, EPRS1, LYRM1, DENND1B,
RAP2C, MPC2, KPNA4, NDUFAF1, RBM12, NUCB2, CASP1, SPC25, APLP2, ERLIN1, NUP214, HNRNPA3, KRCC1, IL6R, PTPN22, NPEPPS, USP24, CXXC1, HAUS3, NCF1C, ZNF654, RAB7A, ETF1, PRPS1, ADAM9,
MCCC1, ADH5, KPNA2, TBC1D31, STAG2, PPIP5K2, PFDN2, BORA, RECQL, NCAPG2, ALG5, JOSD1, TIMM9, UBE4A, OTUB1, CSNK1A1, PPAT, SINHCAF, TGDS, MTERF3, SPHAR, SHMT2, ETV5, CADM1, NDUFV1,
SNRPA1, RSBN1, CHCHD3, SNW1, CREBBP, SMAP1, STAT3, UGP2, PGRMC2, ZFC3H1, CDC7, LAMP1, UROD, SNORA40, GINS4, PRKAR1A, EFR3A, CCDC59, RFC5, HHEX, RBM10, NUDT21, UPF3A, GNB5, MCL1,
DCAF6, GNB1, SMNDC1, SNRNP27, TERF1, GTF2B, GPN3, ADNP, CHTOP, GRSF1, SNORD107, MRPS33, ABCD3, CREB3L2, TFG, DDX47, CA2, PHF20, ENTPD4, HJURP, EDF1, RDX, SP3, PPID, DERL1,
NEK4, YY1AP1, PPP1R7, POP4, PSME4, CHEK1, ZCCHC2, ZNF106, PAIP1, CTH, BLCAP, FNDC3A, RAD51C, PRNP, NDUFA8, CSGALNACT2, RAD1, NDC1, DAZAP2, MAN2A1, ABCF2, FNDC3B, EOLA2, RMC1, PCNA,
ZNF266, MAFF, SRPRA, PSMD10, SMC3, ZC3H14, MRPS17, BTG1, ADK, BNIP3, TNPO1, MRPL15, YME1L1, N4BP1, SLC7A11, NOLC1, LRRC59, CSTF2T, IVNS1ABP, AP2A2, COCH, MYDGF, TARP, SURF1, LARP7,
PYGL, PBRM1, MRPL22, ZEB1, NIPBL, KCTD7, CUL3, MAP3K5, PRPF40A, SF3A3, ZC3H4, HMGXB4, SLC38A1, RAD21, GYG1, PIK3C3, LITAF, PDCD6IP, TM2D3, TAF9, TSTD2, DERA, UQCRC2, VWA8, EIF2D,
DHX8, NIPA2, COA3, CCNA2, RAB1A, HEATR1, PREPL, RHOG, PITPNC1, PIGK

Up in HL60 cells (340):
POFUT1, ANK1, CGB5, IGHM, GAGE2B, CNTFR, FSD1, DUX4L8, GBX2, DUX4L5, ABCB6, PCP4, GAGE2E, GLP1R, IGHV3-47, SPAG8, CFAP410, CHI3L1, MYRF, PRDM12, EEF1DP5, MORN1, ZER1, CD209, RBM17,
LTBP4, CLCN2, TSPY13P, KCNQ1, PSEN2, SS18, SPTBN2, MATN1, ARTN, USP7, LMNA, PEAK1, LYPD3, PDX1, H1-1, CALD1, CARD14, KRT15, TFF1, GAGE3, RAB40B, SLC22A6, TUT1, ADGRB1, TTC39A,
SNAPC5, KCNQ1DN, GPD1, AGER, EFNB1, PLCB3, PTCRA, CREBZF, SH2D4A, ADGRF1, BOP1, SPATA2L, GAGE12F, IGK, GAGE12G, DUX4L4, TNXB, SLC6A11, CNPY4, RAB3A, DUX4L7, DES, NR2F1, DUX3, CPM,
MAP1S, GIT1, PELP1, MRTFA, CORT, VGF, PARVB, SLC11A1, ATF6B, TPM1, PYY2, MAF, AK1, CLCN7, CEMP1, INTS1, RAB2A, TPSB2, WSCD1, GAGE12D, SBNO2, SGCA, IHH, GAGE7, PATJ,
KLHL29, HAMP, DLX2, SFN, HS1BP3, ADRA2B, MUC8, APC2, ADCY1, SCT, KCNK10, CD2BP2, SLC13A3, INSR, HBA2, SLC22A7, PCDHB13, CACNA1A, PMS2P6, SCNN1A, GAGE8, COL6A1, LOC441259, RHBDD3, ZSWIM8,
KIR2DL2, ADRA2C, BIN1, PKLR, GP1BB, GAGE12I, MAP4, ARID1A, PRB4, SBF1, DTX2, GAGE2C, SNCG, ATOSB, HOXA10, LPCAT4, HAB1, JMJD7-PLA2G4B, SEPT5-GP1BB, EPHA1, POLL, VPS9D1, HLA-DPA1, CLDN5, GNL1,
APOBEC3F, WIZ, LOC644172, ZNF688, SSX2B, PARVA, CCL27, IGF2-AS, FADS3, PHF7, TCL6, BAHD1, MDK, SEPTIN5, PLD2, GAGE1, PRH1-PRR4, PRB1, COX6B1P3, MIIP, ITGA2B, CDH15, CRYBB2, MYH13, HBA1,
TBXA2R, SLIT3, RAB3IL1, DNAH9, QTGAL, TUBGCP2, KIAA0485, CD6, REST, SMARCE1P2, CTAG2, EPHB3, KCNQ1OT1, SIT1, TMEM259, NCAM1, PRH1, PRB3, BIRC7, LTBP1, RANBP1, VPS45, PMS2P5, CHMP7, IGH,
ZP2, SFTPC, GAGE4, CGB7, FZR1, DOHH, ADD1, CYP2D6, DDC, DRD2, DUX4L2, NKX2-1, GAGE2A, PDLIM4, HEMK1, MYF6, TTC38, GH1, LDLRAD4, DSPP, RUNX1T1, BAZ1B, LOC100507630, GAGE12H, VRTN,
MVP, APCS, LILRA4, PLCL2, ACAD10, DLX6, ARSD, ZNF444, CADM3, BARX2, NR4A3, SYDE1, KCND3, RET, ELAVL3, SMAD6, CGB8, P3H3, ALS2CL, NCLN, MT3, KANK3, ICA1, NGB, DLGAP4,
GAGE12E, PRH2, MAST2, GAMT, GRIK5, JMJD7, SNAP25, TRIM31, PMS2P1, MUC5AC, RRAD, FGF17, GAGE2D, TNXA, PTMS, DOK1, TJP3, TP53TG5, KCNF1, LDB3, SSX2, CEBPA-DT, IGKC, CC2D1A, CORO1B,
LOC79999, DUSP26, PLCG1, CCKAR, TPSAB1, RGS6, GAGE6, GNAS, MAPK8IP1, BMP1, TSPY1, MMP25, KIF1C, TRBV10-2, HES2, NRG1, RFX2, IL3RA, GAGE5, PNLIPRP1, SERINC2, PLA2G4B, IGFBP3, F7, CLEC1A,
LOC339166, TMCC2, SSX3, ADORA1, PTGER1, KRT8, CDHR5, CYP2W1, DOLPP1, MAPK8IP3, MAPRE3, PIP4K2C, ZFPL1, ZNF205, SNCA, DUX4L6, CSHL1, TRAPPC9, SRRT, F11, LLGL1, GAGE12C, CCKBR, CSH2, VAV2,
DUX4, CPNE7, DUX4L3, MAP1A, ABO, SORBS2, CSH1, GAGE12J, PLAAT2, CGB3, GTPBP1, PTGER3, TRPV4, MUC1, DYRK1B
